# Down-regulated Genes In Cerebellum Of Dox Treated FRDAkd Vs WT Mice At 3 Wk GSE98790

Organism: Homo sapiens
Source: Enrichr library HDSigDB Human 2021
Set type: gene signatures collected for Huntington's disease research
Resource: https://www.hdinhd.org/

Genes (12):
- BBLN (bublin coiled coil protein)
- CPSF4L (cleavage and polyadenylation specific factor 4 like)
- FAM76A (family with sequence similarity 76 member A)
- FMOD (fibromodulin)
- FXN (frataxin)
- LAPTM5 (lysosomal protein transmembrane 5)
- PDIA6 (protein disulfide isomerase family A member 6)
- PRKCI (protein kinase C iota)
- PRKCZ (protein kinase C zeta)
- TNC (tenascin C)
- TPP2 (tripeptidyl peptidase 2)
- TRAM1 (translocation associated membrane protein 1)

Study: GSE98790
